Organism: Rattus norvegicus
Source: Enrichr library DrugMatrix
Set type: genes differentially expressed in rat or human cells and tissues after a compound
Resource: https://ntp.niehs.nih.gov/drugmatrix/

Up-regulated or higher (272):
Abcb11, Abcb6, Abcc6, Abhd14b, Abtb2, Acad8, Acadvl, Acsl4, Adam10, Adipor2, Adora1, Adora3, Adra1b, Adra2b, Agxt2, Alb, Alpk3, Amacr, Apoa1, Apoa2, ARD1, Arhgap8, Arhgef7, Asic3, Asxl1,
Tat, Atp5mc3, Atp5pb, Atp6v1c1, B3gnt7, Baat, Banf1, Bzw1, C5h1orf210, C8b, C9h2orf69, Capn15, Cavin3, Ccng1, Cd302, Cdo1, Ceacam9, Ces1c, Chst10, Cisd1, Cldn3, Clpp, Cmc1, Cox14, Cpb2,
Cpn1, Cpq, Crem, Crmp1, Cyb5a, Cyp2c11, Cyp2c22, Cyp2c6, Cyp3a18, Dapk1, Dctpp1, Ddx24, Depp1, Dhrs1, Dio1, Dmac1, Dnajc15, Dnase1l3, Uox, Dram2, Dus1l, Dusp2, Eif2s1, Emc6, Enpp2,
Etf1, Faap24, Fabp7, Fahd2a, Fcna, Fmo1, Foxa3, Gatad2b, Gc, Gemin6, Ggh, Ghdc, Gldc, Glod5, Glyatl2, Gorasp1, Gpha2, Grm7, Gsta2, Gstm1, Haao, Hacl1, Hal, Herpud1, Hmga2,
Hpn, Hrg, HSD3B, Hspb3, Iah1, Ibsp, Ing4, Inhbe, Isca2, Itih3, Itm2c, Katnbl1, Kcna2, Khk, Pnp, Kmt2b, Kti12, Kynu, Lage3, Ldha, Leng9, Lias, LOC302085, Mag, Map2k5,
Mat1a, Mat2b, Mbd3, Mbl1, Mcee, Mgat1, Mgat3, Micu2, Mmp2, Mobp, Mpc1, Mrpl16, Mrpl17, Mrps12, Mrps24, Mrps5, Msrb1, Mtch2, Muc17, Myd88, Naxe, Ndufa5, Ndufaf8, Ndufb11, Ndufb8,
Nipsnap1, Nlgn2, Npc2, Npm1, Nptxr, Nradd, Ntaq1, Numb, Odc1, Olig1, Orm1, Oser1, P2rx2, Pabir1, Papss1, Pbld1, Pcsk7, Pecr, Peli1, Pemt, Perp, Pgap6, Pgrmc1, Pigu, Pip5k1c,
Pkd2, Pld2, Pmvk, Pola2, Polg2, Polr2i, Popdc2, Ppa1, Ppm1f, Ppp4r3a, Prdx1, Prdx4, Prodh2, Prpsap2, Psmb10, Psmb3, Psmb7, Psmc4, Psmd13, Psmd3, Psmd4, Psme1, Puf60, Rai14, Rapsn,
Rarres2, Rbm25l1, Rexo2, Rnd2, Rnf5, Rnls, Rpl39, Rps15, Rraga, Rrp7a, RT1-Da, S100b, Sar1b, Sars1, Sccpdh, Scn4a, Sdf2l1, Sds, Sec11a, Sec22b, Selenop, Serf2, Serpina3n, Serpind1, Serpini2,
Sert1, Shmt2, Slc10a1, Slc14a2, Slc17a5, Slc2a2, Slc4a1, Slc7a9, Slk, Slpi, Smad5, Sod1, Spcs3, Spon2, Srsf5, Stmp1, Sult1e1, Sumo3, Syt11, Tacr1, Taldo1, Tarbp2, Tbca, Timm13, Tln2,
Tmem126a, Tmem205, Tmem256, Tmem50a, Tnf, Tnfsf12, Tprg1l, Trir, Trnt1, Tst, Ube2b, Ubl4a, Urah, Use1, Uso1, Usp2, Usp3, Uxt, Vps29, Vps33b, Vps51, Wfdc2

Down-regulated or lower (328):
Aadac, Aadat, Acaa1b, Acaa2, Acadl, Acadm, Acads, Acat1, Acly, Acox1, Acp2, Acsl1, Acss2, Acta2, Acy1, Adh1c, Adtrp, Auh, Agt, Ahcy, Akr1c14, Akr1d1, Alad, Aldh3a2, Aldh6a1,
Amfr, Ang, Ankrd13c, Anpep, Aox1, Apoc1, Apoe, Arf4, As3mt, Asgr1, Atp2b1, Atp5f1a, Atp5f1c, Atp5mc1, Atp5mf, Avpr1a, Azgp1, Bach1, Bcap31, Bckdhb, Bkgd, C10h5orf15, C17h6orf62-ps1, C1qb, C1qbp,
C2, C3, C4bpb, C9, Ca3, Calm2, Canx, Carhsp1, Cbs, Ccl6, Cd74, Cdh1, Cdv3l1, Cfi, Cfl1, Chchd3, Chpt1, Churc1, Cideb, Clpx, Clta, Cltc, Comt, Cops9, Cox5a,
Cox7b, Cp, Cr1l, Crot, Csrp1, Cxcl12, Cxxc5, Cycs, Cyp1a2, Cyp2e1, Cyp3a23-3a1, Cyp4f6, Cyp51, Cyp7a1, Dcxr, Decr1, Dgat2, Dhtkd1, Diaph1, Dnaja2, Dpys, Dstn, Ebpl, Ece1, Eef2,
Ehhadh, Ei24, Eif5b-ps1, Enpp3, Ephx2, Ergic1, Erlin1, Esd, Etfb, Ethe1, F10, Fabp1, Fads1, Fads2, Fah, Fam120a, Fasn, Fcgrt, Fetub, Fgb, Fmo5, Ftcd, Fth1, G0s2, G6pc1,
Gabarap, Gamt, Gbe1, Gckr, Gclc, Gjb1, Gk, Glul, Gnmt, Gnpnat1, Hadh, Hadhb, Hectd1, Hibadh, Hmgb1, Hmgn1, Hnrnpk, Hnrnpm, Hp, Hsbp1, Hsd17b10, Hspa5, Hspe1, Icam1, Id2,
Insig2, Ip6k1, Irak1, Irf2bpl, Itih4, Kank1, Kdelr1, Kdelr2, Kmo, Lamtor2, Lcat, Ldhal1, Lipc, LOC100910973, LOC120102456, Lrpprc, Ltap1, Mal2, Man1a1, Manf, Maob, Marchf6, Mdh2, Mgst1, Mif,
Mlycd, Mpnd, Mrpl18, Mrpl27, Mrpl41, Mrps35, Mxd4, Myh9, Napa, Ndfip1, Ndufa3, Ndufb10, Ndufb5, Ndufs2, Ndufv2, Nfe2l2, Nfib, Ninj1, Nipsnap3a, Nme2, Nomo1, Nop10, Notch2, Nsdhl, Oaf,
Os9, Osgin1, Otc, Pacc1, Pcbp1, Pdcd2, Pdia3, Pgcka1, Pgk1, Pgrmc2, Plbd2, Plpbp, Plpp3, Pnrc1, Pon1, Pon2, Ppif, Prelid1, Prph, Psma5, Psmb4, Psmc1, Psmc2, Psme2, Pts,
Pxmp2, Pyroxd2, Rab5if, Rack1, Rad23b, Ran, Rbbp7, Rbis, Rbp1, Reep6, Retsat, RGD1564906, RGD1565157, Rida, Rnase4, Rnaset2, Rnf130, Rpl10, Rpl12, Rpl23, Rpl29, Rpl32, Rpl35a, Rpl6, Rps11,
Rps17, Rps20, Rps3a, Rps5, Rps8, Rpsa, Rrbp1, Rtcb, S100a9, Sc5d, Sdcbp, Sdf4, Sdhd, Secisbp2l, Selenof, Serpina10, Serpina3m, Slc25a10, Slc25a20, Slc38a3, Slc39a8, Slco2b1, Smpd1, Snrpel1, Snw1,
Snx3, Son, Sorbs1, Srd5a1, Srsf11, Stac3, Stard7, Sts, Stt3b, Suclg1, Sult1a1, Sult2a1, Swi5, Sypl1, Tars1, Tceal8, Tfam, Tfrc, Tgoln2, Timm10, Tm4sf4, Tm9sf2, Tmbim6, Tmed2, Tmed9,
Tmem14c, Tmem150a, Tmem183a, Tmem97, Tnfaip1, Tpt1, Tram1, Trappc13, Tspan31, Tyrobp, Ubl3, Ugp2, UGT1A6, Upb1, Uqcrc2, Uqcrh, Urod, Vdac2, Vdac3, Vegfa, Vmp1, Vtn, Wbp1l, Wbp2, Ybx1,
Ybx3, Zc3h15-ps3, Zfp36l1

Gene list: Chlorambucil-0.6 mg/kg in Corn Oil-Rat-Liver-5d
